Organism: Homo sapiens
Source: Enrichr library Drug Perturbations from GEO 2014
Set type: genes differentially expressed after treatment with a drug or compound
Resource: http://www.ncbi.nlm.nih.gov/geo/

Up-regulated or higher (429):
1556192_X_AT 221419_S_AT 228620_AT 235784_AT 235803_AT 236417_AT 236524_AT 236612_AT 236955_AT 238733_AT 239393_AT 241242_AT 242144_AT 242390_AT 242693_AT AA001150 AA456945 AA478537 AA521136 AA618295 AA682539 AA708470 AA807197 AA811257 AA971386
ACVR2A ACVR2B ADAM29 AF085861 AF086037 AF086337 AF143866 AGAP2-AS1 AGO2 AI022066 AI033967 AI074467 AI123399 AI309438 AI343473 AI355441 AI424825 AI475680 AI623184 AI656728 AI692624 AI693345 AI701943 AI733194 AI740460
AI760356 AI766299 AI820802 AI825068 AI928355 AI949912 AI953395 AK021981 AK022204 AK024516 AK024901 AKT3 AL109691 AL134420 AL137429 ANKRD11 ANKRD12 ANKRD36B AP5B1 API5 APOD APOL6 AQP3 ATG16L2 ATRX
ATXN3 ATXN7L1 AU145719 AU146564 AU155234 AU155361 AV700714 AW016250 AW085501 AW269743 AW294604 AW511032 AW590853 AW628059 AW970002 AW970584 AW972351 AW972359 AW972824 B4GALT1 BAX BBX BC006164 BC014583 BC034024
BC038589 BC041466 BCAT1 BCL7A BE464643 BE466077 BE672595 BE735175 BF196874 BF223464 BF432946 BF435438 BF509371 BF511594 BF512254 BF515592 BG010493 BG389831 BG430958 BI599409 BLVRA BOD1L1 BU626388 C15240 CACNA1A
CALHM6 CARD16 CBX5 CCDC112 CCR2 CD14 CD163 CD44 CD59 CD9 CDC42 CDC42SE1 CEP350 CFLAR CLIC5 CNTNAP2 CPT1A CRLS1 CRYBG3 CSNK1G1 CSRP2 CSTA CTTN CUX1 CX3CR1
CYCS CYP51A1 CYSTM1 D59900 DACT1 DCAF12 DCAF4 DCUN1D1 DCUN1D5 DDX17 DEFA1B DENND11 DENND1B DEPP1 DHCR24 DHCR7 DNAJC3 DTX3L DUSP6 DYNC1H1 DYRK2 EBP EIF2AK2 ELL2 EML4
EMP3 EPPK1 ERAP1 ETV5 EXPH5 FAM3B FAM89A FBXL16 FBXL3 FCER1G FGL2 FLT1 FNDC3B FNIP1 FNIP2 FOLR1 FPR1 FXR1 GAREM2 GATM GBP1 GBP2 GLUL GSX1 GXYLT1
GYPC H15900 H2BC21 H4C3 H69701 H86858 HBQ1 HDIP1 HERC5 HIPK1 HIVEP3 HMGCR HMGCS1 HOXA1 HRK HSPA4 HSPB1 HTRA3 HYMAI IFI27 IFI44 IFI6 IFIT1 IFIT2 IFITM1
IFNAR2 IGF1R IGHA1 IGK IGKC IL13RA1 INO80D INSL3 INTS5 IRF7 ITPKB ITPRIPL2 JAK1 JAK3 KANSL1L KDM5A KDM6B KIF3C KLF13 KLF3 KLF6 KLF7 KLF9 KLHDC7B KMT2C
KRAS LACTB LATS2 LDLRAD4 LEPROT LGALS3 LGALSL LINC00537 LINC00921 LOC100129122 LOC100287017 LOC286272 LOC338620 LOC401068 LOC401522 LOC646509 LRRFIP1 LUZP1 LYST LYZ MALAT1 MANEA MARCHF8 MDM2 MEX3C
MGA MIB1 MICAL2 MIX23 MNDA MRTO4 MSMO1 MXI1 NAMPT NEAT1 NFAT5 NKTR NOL9 NPTX1 NRIP1 NSF NUCKS1 NUFIP2 OPTN OR2W3 PARP11 PARP9 PCBP2 PCTP PDE4DIP
PDK3 PDZK1IP1 PGM2L1 PHAX PHF11 PKN2 PLAGL1 PLGLA PLSCR1 POGK PPBP PPIG PPM1A PPP1R10 PRDM1 PRELP PRKRA PRO1082 PROX1 PSIP1 PXYLP1 QSER1 RAB31 RABGAP1L RANBP3
RBM43 RBMS1 RC3H1 RHOB RIF1 RIMS3 RIPOR1 RNF213 RPS27L S100A10 S100A11 S100A12 S100A9 SAMD9 SAMD9L SAMHD1 SCD SDK2 SECISBP2L SERPINA1 SERPINB6 SESN2 SESN3 SF1 SGO2
SGPP2 SH3BP4 SLC16A7 SLC16A9 SLC25A36 SLC25A37 SLC39A8 SLFN5 SLK SMAD5 SMCHD1 SMG7 SNCA SNORD50B SNX9 SOBP SPART SPCS2 SPEN SPRY2 SQLE SRGAP2B SRGAP2C SRRM2 STAG3
STAT1 STOM STX11 SUB1 T91029 TAOK1 TBC1D24 TESC TIMP1 TJP2 TMEM106B TPR TRIM13 TRIM58 TRIM59 TRIP10 TRMT13 TSFM TTBK2 TUBB2A TULP4 TYMP U54734 UBASH3B UBE3A
UHMK1 UQCRC2 USP53 VCAN VEZT VIM VPS13C W42591 WASF2 WBP4 WDFY2 XIST YBX3 YME1L1 YWHAH ZBTB38 ZBTB43 ZBTB44 ZCCHC2 ZFP36L1 ZFP91 ZNF148 ZNF207 ZNF264 ZNF280D
ZNF587 ZNF621 ZNF652 ZNF780B

Down-regulated or lower (191):
1559394_A_AT, 231418_AT, 239555_AT, 244382_AT, AA453791, AA767317, ABAT, ABCA1, ABCA6, ACTA2, ADAM28, ADAT2, ADGRG5, AF070575, AF090924, AF209975, AF332225, AHI1, AHSA2P, AI424872, AI684551, AI800811, AI863675, AK000141, AK022425,
AK022474, AK025054, AK027225, AL047534, AL355688, AL566294, AL833691, ALOX5, ANXA1, AP3B1, APBB1IP, AREG, ARMH1, AUTS2, AW007014, AW298590, AW973834, BACE2, BACH1, BC012155, BCL2L11, BCOR, BE221351, BE397239, BE674309,
BF448158, BF511166, BF513468, BICD1, BIVM, BQ028191, C5orf24, CACNB2, CAMK2D, CARS2, CCDC141, CCL3L3, CCL4, CCL5, CCNL1, CD1D, CD74, CD83, CDC40, CDK5R1, CHRNA1, CLIC4, CLP1, CPEB4, CR1,
CRYM, CTLA4, CYAT1, DDX20, DDX50, DENND5B, DIP2C, DNAJC10, DNASE1L3, DUSP1, DUSP2, EAF2, EED, EMC2, ENC1, ENPP2, EWSR1, FAM81A, FCRLA, FGFBP2, FLJ38379, FRS2, GADD45B, GAPT, GAS6-AS1,
GH2, GPR18, GTF2I, HBP1, HINT1, HMCES, HSPD1, IGL, IGLC7, IGLL3P, INPP4A, INTS4, IRAG2, JCHAIN, KCNH8, KLRB1, KMO, LHFPL2, LINC00173, LMAN1, LOC100130837, LOC100289090, LOC100505746, LOC729852, LY9,
MAP2K6, MBNL1, MCM9, MCTP2, MED21, MPEG1, MS4A1, MS4A7, MTCP1, MYBL1, NCR3, NIBAN3, NR4A2, NUP160, P2RX5, PARP15, PDE4B, PER1, PLD4, PTPRS, PXK, R3HCC1L, RALGPS2, RASGEF1B, RBL1,
RBM3, RBM33, RBM6, RFX7, RGS1, RGS2, RGS7, RNGTT, SCAF4, SEPSECS, SERPINF1, SIGLEC10, SIGLEC12, SIK1, SLC15A2, SLC23A2, SLC7A6, SNX29P2, SP140, SPAST, SRGN, SRPK2, SRSF4, STK17B, STK4,
TAGAP, TARP, TENT5C, TLR10, TNS3, TPK1, TSLIG2, TTC7A, U2AF1, USP34, USP9Y, ZBTB10, ZNF185, ZNF589, ZNF710, ZNF831

Gene set: rituximab homo sapiens gpl570 gds3829 chdir
Study: GDS3829
